CPC012 MCF7 6H-km00799-10.0
Homo sapiens, Enrichr library LINCS L1000 Chem Pert

Set type: genes differentially expressed after treatment with a drug or compound
Resource: https://clue.io/

Up-regulated or higher (26):
- ABLIM1 (actin binding LIM protein 1)
- AGRN (agrin)
- APOE (apolipoprotein E)
- CTTN (cortactin)
- CXCR5 (C-X-C motif chemokine receptor 5)
- DBH (dopamine beta-hydroxylase)
- DGCR6L (DiGeorge syndrome critical region gene 6 like)
- DLEC1 (DLEC1 cilia and flagella associated protein)
- ENC1 (ectodermal-neural cortex 1)
- ENTREP3 (endosomal transmembrane epsin interactor 3)
- ERG (ETS transcription factor ERG)
- ETAA1 (ETAA1 activator of ATR kinase)
- FOSL2 (FOS like 2, AP-1 transcription factor subunit)
- FUBP1 (far upstream element binding protein 1)
- HNRNPH2 (heterogeneous nuclear ribonucleoprotein H2)
- IPO9 (importin 9)
- JPT2 (Jupiter microtubule associated homolog 2)
- L1CAM (L1 cell adhesion molecule)
- LOC100499177
- NR1H2 (nuclear receptor subfamily 1 group H member 2)
- PKP3 (plakophilin 3)
- PPFIBP2 (PPFIB scaffold protein 2)
- PTK2B (protein tyrosine kinase 2 beta)
- RRAGA (Ras related GTP binding A)
- TCERG1 (transcription elongation regulator 1)
- WASHC3 (WASH complex subunit 3)

Down-regulated or lower (19):
- ACOX1 (acyl-CoA oxidase 1)
- ADRB3 (adrenoceptor beta 3)
- ARHGAP25 (Rho GTPase activating protein 25)
- BRCA2 (BRCA2 DNA repair associated)
- CASP1 (caspase 1)
- CPNE6 (copine 6)
- CPOX (coproporphyrinogen oxidase)
- EIF5A (eukaryotic translation initiation factor 5A)
- ENOPH1 (enolase-phosphatase 1)
- ETF1 (eukaryotic translation termination factor 1)
- FKBP4 (FKBP prolyl isomerase 4)
- FUT9 (fucosyltransferase 9)
- GABRA4 (gamma-aminobutyric acid type A receptor subunit alpha4)
- LHX1 (LIM homeobox 1)
- LPGAT1 (lysophosphatidylglycerol acyltransferase 1)
- MYOZ1 (myozenin 1)
- PREPL (prolyl endopeptidase like)
- RPS6 (ribosomal protein S6)
- YRDC (yrdC N6-threonylcarbamoyltransferase domain containing)
